Organism: Homo sapiens
Source: Enrichr library LINCS L1000 Chem Pert Consensus Sigs
Set type: genes differentially expressed after treatment with a drug or compound
Resource: https://maayanlab.cloud/sigcom-lincs/#/Download

Up-regulated or higher (247):
ABLIM1, ADIRF, ADK, ALDH1A2, ALDH5A1, ANO1, ANP32E, ANXA2, ARHGEF3, ATF5, BHMT2, BIK, BORA, BPHL, BTK, C2CD2, CACNA2D2, CAPN2, CCNA1, CCND2, CCP110, CD14, CD9, CD93, CDH3,
CDK6, CEMIP2, CEP70, CFLAR, CHI3L2, CHMP4A, CLDN10, CLIC5, CLPX, CLU, COPS7A, COQ8A, COXFA4, CR2, CRIP1, CSTA, CSTB, CTSH, CUTC, CXCL13, CYB5A, CYP1A1, CYP2A6, CYP2E1, DAAM1,
DDX42, DMD, DNAJA3, DNAJB2, DNAJC15, DNTT, DRC9, DSTN, DYNLT3, ECM1, EDEM1, EEF1A2, EGFL6, ENO1, ENO3, ENPP4, ENTPD1, EPHB2, ERBB2, EVL, F12, FABP5, FRZB, FSCN1, FUCA1,
FUT8, GALNT12, GALNT14, GCFC2, GIMAP6, GNPTAB, GPM6A, GRK5, GRWD1, GSTP1, GTF3A, HBD, HMG20A, HMGA1, HOPX, HOXD1, HPGD, HSPA14, HSPA2, HSPA8, IARS2, IER5, IFI30, IFI6, IGFBP2,
IL1RN, JCHAIN, JPT1, JUP, KCTD12, KLHDC8A, KLK10, KLK13, KLK6, KLK8, KMO, KRT13, LAMA3, LAMP3, LEPR, LGALS3, LHFPL6, LPAR6, LPXN, LSM5, LUM, LYPLA1, MAL, MALL, MAPKAPK3,
MCM10, MMP9, MPHOSPH10, MRPS31, MSH2, MSRA, MT1E, MT1F, MT1G, MT1H, MT1HL1, MT1X, MT2A, MTERF3, MUC4, MX1, MX2, MYB, MYL1, MYO5C, MYRF, MZB1, NAA15, NDC1, NDNF,
NEUROD1, NIF3L1, NLRP2, NPDC1, NPEPL1, NT5E, NUDT9, NUTF2, ORC5, PALMD, PDLIM1, PDLIM2, PGAM1, PGGHG, PI3, PLBD1, PLPPR1, PNOC, PODXL, POLE2, POLR2A, POLR2H, POU2AF1, PPA1, PPP2R3C,
PRKCI, PSMF1, PSRC1, PTCH1, PTER, PTP4A3, PUS7, RAD54B, RBM3, RCN2, RFTN1, RHOD, RMND1, RPP38, S100A10, S100A12, S100A7, S100A9, SCEL, SCN3A, SELENOW, SERPINB9, SFRP4, SH3YL1, SIKE1,
SLC35F2, SLC39A4, SLN, SMC2, SNX10, SORBS3, SOX11, SP3, SPARCL1, SPINK2, SPTBN1, SSB, ST3GAL5, SUPV3L1, TACSTD2, TARBP1, TARP, TASP1, TIPIN, TMEM100, TMEM14A, TMSB15A, TNFRSF21, TNFSF10, TNNC1,
TNS3, TOR3A, TPD52, TPPP3, TRIB2, TRIM22, TRIP6, TRMT13, TSC22D1, TSPAN7, TSPYL5, UCHL1, USP13, VPS28, VWA8, VWF, YWHAE, ZEB1, ZIC1, ZNF22, ZNF423, ZNHIT6

Down-regulated or lower (244):
HBEGF, TBC1D4, EIF5, HYOU1, DUSP1, FBN2, RRAGD, LIPG, MS4A4A, SCML1, MMP1, ST3GAL6, PDIA6, MICAL1, MSMO1, CST1, TFF3, GNG12, SLC25A1, GLUL, AHNAK2, PEG10, KCNN2, ADCY2, CXCL1,
KLF2, LDLR, YTHDF1, BTBD3, PDK4, TNFRSF11B, DDIT4, MFAP2, MFAP5, GSDME, PAN2, WLS, WFS1, CETN2, CXCL14, ARFGAP3, KRT8, GNA11, CCN1, VEGFA, SQLE, SH3BGRL, CCN3, BHLHE41, FAM110B,
WIPI1, CXCL2, TCTA, TLE4, TPBG, SELENBP1, SPART, TIPARP, NSDHL, PIN1, FOXO4, PLCB1, TNC, GLRX, GCH1, SERPINH1, TMT1A, TGFBR2, ZFYVE16, EMC7, GOLT1B, MAP3K5, TNFAIP6, CCL2, GNAS,
APOD, SNX7, LMO3, GAS1, ATP6V1D, FLNB, OGDH, IVNS1ABP, RAB21, ACOT9, YBX3, CSRP1, CPD, NNMT, CILP, TBX3, PLOD2, BAMBI, LOX, NFKBIA, PGBD5, INSIG1, CXCL9, CEACAM1, DNAJB1,
CD63, TNIK, CCN2, STOM, NEBL, PBX3, AAMDC, KRT7, CBX6, PAPSS2, VCL, DAB2, PPFIA1, TMEM164, TLK2, SGK1, TP53BP2, DENND5A, ADGRG2, TFF1, TUBA1A, GJA1, FAP, MAP7, VLDLR,
PCK1, ST6GALNAC2, IPO13, SSR4, SLC25A6, ATXN7, FST, GPNMB, ZNF266, SERPINE2, MKNK2, GSTM3, STXBP2, HMGCS1, THBS2, RNF43, GREM1, CCL5, GRB10, IDI1, GULP1, TPSB2, LDOC1, TLE1, PIP4K2A,
TLR2, FAM50A, CPVL, GDF15, DOK5, SRSF5, YPEL5, CD55, PAK1, EDNRB, NUSAP1, TIMM22, PLXNC1, INSR, DLK1, ISL1, CSGALNACT1, GABRE, PNPLA6, RPS4Y1, SLC38A1, ATP8A1, NUPR1, INHBA, ITPKB,
LGR4, RAB32, CNN1, TRIM2, DKK1, NR3C1, MCL1, VIM, TCN1, LAMB1, RNF128, APOLD1, TNFRSF10B, FBLN1, KCNJ16, ATP1A1, ZMYND8, MERTK, DDX3Y, TOB1, WWTR1, CALR, FAR2, NPAS2, SLC39A14,
PTPRC, SRGN, HMGCR, SNCA, PCP4, PARP8, FNDC3B, SCGB2A2, RAPGEF2, GAREM1, AKR1C3, MAN2A1, ANOS1, TENM3, CXCL8, HMOX1, FHL1, AXL, COMP, SPOCK1, BEX1, SLIT2, MMP7, RCAN1, CHST1,
DHCR7, EGR3, IRS2, NPC1, STUB1, TRAPPC3, CDKN1A, PHGDH, JPT2, TNFAIP3, ARHGEF40, RPL10, MANSC1, RGS4, RRP12, B4GALT5, BSG, QPCT, FGF13

Gene list: Tolmetin
